Organism: Homo sapiens
Source: BioGRID ORCS
Library: Avana (CRISPRn, knockout, Cas9)
Format: Pool, negative selection
Genes scored: 17670
Analysis: CERES
Hit criterion: Score.2 (FDR) < 0.05
Study: Meyers RM (2017), PMID 29083409

Hits (2024):
POLR2L, EEF2, LSM2, PCNA, PSMA1, ATP6V1B2, SNRPD1, PSMA6, KPNB1, BUB3, CCT3, PSMD14, PSMB3, DBR1, SARS1, YRDC, ANKLE2, RAN, SNRNP200, RPA1, RPL12, AARS1, VPS25, BRF2, CDC123,
CHAF1B, SS18L2, PSMD7, MMS22L, GINS2, SNRPB, SPC24, RUVBL1, PSMB4, PHF5A, PDRG1, WEE1, POLR3A, TRNT1, POLR2I, COPB1, MYC, EIF2S1, RNPC3, PRPF19, PSMB6, DTL, WDR82, ANAPC11, TBC1D3C,
SOD1, YARS1, SF3A1, DYNLRB1, PFDN2, XRCC6, POLR3H, VCP, GUK1, PRPF8, KARS1, TARS1, PAFAH1B1, SNRPF, TXNL4A, CDK1, ETF1, EIF4A1, POLR1A, ATP6V0C, MED30, POLR2E, CDC27, DONSON, PSMA5,
GTF3A, POLR1C, TOP2A, DDB1, LRR1, POLD3, ATP1A1, SF1, MTBP, NEDD8, PPWD1, RPL23, POLR2A, LTO1, UBL5, PSMA3, XAB2, RPL10A, MAK16, SMU1, WDR43, SRSF7, LUC7L3, MVK, DDX49,
POLR2G, SF3B5, HNRNPK, TRAPPC1, PSMA2, RRM2, RFC2, CDC16, RPL37, PRELID1, DTYMK, ESPL1, MED11, FAU, CDC7, POLR3K, AURKB, GINS1, KIF11, ORC6, RPL14, TRMT112, CIAO3, CDC23, RRM1,
RBM22, POLR3B, RPS11, RACK1, TUBGCP2, NARS1, SUPT6H, CSNK2B, POLR2J, TNPO3, RPS20, RUVBL2, PSMD6, DNAJC17, ATP6V1F, SNRPA1, RPL8, SRSF3, YJU2, PELP1, PUF60, PSMB5, INTS9, INTS6, COPA,
SBDS, CHMP6, CPSF1, FARSB, NIP7, DHX8, CRCP, PRPF31, U2AF1, SRSF2, CDC45, COPB2, BUB1B, MDN1, NOP56, GGPS1, INTS11, GTF2B, ECD, DHX37, CDK7, BUD23, TIMELESS, TAF6, NCAPG,
MTREX, CDCA8, TRAPPC3, PWP2, UTP4, RPL32, SEC13, POLE2, RNGTT, NUDT21, ATP6V1A, POLE, RCC1, ALG11, CTCF, SF3B4, SMC2, RFC3, CDC20, ISCU, TXN, SF3A2, RPS18, NCBP2, INTS3,
RPAIN, BUD31, NEDD1, CNOT3, CHMP2A, SRP54, OSGEP, PMPCA, PRC1, POLR2C, MCM7, MED8, POLR3F, UBTF, PRIM1, RPL11, SNRPE, YKT6, TONSL, DDX56, COPG1, SNU13, RPS29, PMPCB, UPF1,
NUP93, CHD4, NUS1, SENP6, WDR18, KRI1, SNAPC1, NACA, QARS1, CRNKL1, ACTL6A, EIF3A, RPL27, RPL18, MED4, ATP2A2, SRBD1, LSM8, SAE1, SNRPD2, PRPF38A, TUBGCP3, RPS6, SNAPC2, ELL,
PSMB2, CARS1, ATP6V0B, DCTN5, DDX41, COPE, RPS13, POLR2D, PPP2CA, POLR2B, SEC61A1, CDC5L, GPN3, TRRAP, SNRPG, XRN2, COPS3, TSR1, CHAF1A, LSM7, RACGAP1, GSPT1, RPL24, MCM5, THOC7,
SNRPC, SDE2, PKMYT1, SNW1, RPS9, TOMM22, GPN1, SF3B3, PLK1, EIF5, PSMD4, CDT1, DCTN6, COPS6, NAA50, CDC6, EIF3I, PSMC3, ARIH1, MASTL, NOL10, UTP15, RPL9, PRELID3B, ANAPC2,
BIRC5, NDC80, COPS5, PSMA4, MED1, PCID2, EXOSC8, RBM8A, EIF3G, DHDDS, CLTC, ZMAT5, RPL5, EIF3CL, EXOSC6, CKAP5, WDR75, MARS1, IARS1, RABGGTB, DPAGT1, ELOB, ARL2, MIS18A, PSMA7,
DAD1, RPL3, RPLP2, PCBP2, NAA15, EIF3B, SNAPC3, DDX47, SNRNP25, CLNS1A, RPL7A, CLP1, TOP3A, RRP12, SNRNP70, ATP6V1G1, VARS1, TBC1D3H, IK, POP5, RPA3, URB1, ERH, EIF3D, GPN2,
RNMT, UBE2M, RBBP8, DDX11, NOP58, DYNC1H1, HARS1, SPOUT1, DDX42, TRAPPC8, RPS24, NFS1, XPO1, SSRP1, NUP85, ISY1, AFG3L2, SASS6, SF3A3, RPL4, MED22, CHEK1, ESF1, HAUS1, NUP205,
NUTF2, TRAPPC4, RPS16, EMC3, ADSL, PIK3C3, IMP3, DHX15, PPP4C, RPN1, HSPA9, PPP1R10, CCNA2, ALG2, RSL24D1, RPL19, U2AF2, IPO7, WDR5, EIF1AD, PRPF38B, RPL35, CPSF4, SSU72, NSF,
NELFB, INTS5, MED26, MIS18BP1, PSMC5, EIF4A3, WDR77, DDX10, PDCD11, IMP4, RPL31, RPL17, WNK1, USP5, GEMIN5, RPS15A, GRB2, POLR2K, DYNC1I2, LYRM4, RABGGTA, CTDP1, PMF1, ECT2, NUP133,
TFRC, ZNHIT2, RPS19, PSMD13, SNAPC5, CIAO1, RPP21, RPL13, EIF2B2, ATP6V1E1, SBNO1, KIF23, HINFP, TANGO6, PRMT1, MCM2, ZPR1, NAPA, H3C15, TAF7, WDR74, BYSL, FCF1, ZMAT2, EMC7,
RPL7, LONP1, TICRR, RBM25, PRPF6, RANGAP1, DHX33, METTL16, TTK, SMG6, USP36, RAE1, RPA2, CDK9, RPAP1, TAF1C, NVL, ILF3, FBL, PSMD3, DUT, SPC25, RPL18A, UTP20, RPS12,
GTF2A2, HNRNPC, CENPW, CHCHD4, UBA2, COPS8, RPS15, MED7, COPS4, ACTR2, POLR2F, RPS8, DDX55, SRP14, PPP6C, SFPQ, EXOSC10, NOP10, SAP30BP, BORA, SF3B2, PTPN23, POLD1, PLRG1, TSG101,
SUPT5H, RBM19, CSE1L, CDC40, CCDC174, CENPK, EXOSC4, RBM39, RAD21, RPLP0, PES1, NCBP1, CACTIN, ARMC7, CCT4, POLA2, SNRNP27, CFAP298, VPS28, AP2M1, SEH1L, MAD2L2, SNRNP35, CENPN, SLU7,
PFDN6, ALDOA, KRAS, NUP43, LSM4, SYF2, NOP2, POLR1B, RBM14, WBP11, NOL9, PSMG4, RPS25, NAE1, GINS3, CCT2, TUT1, YARS2, MCM3AP, TRAPPC5, CHERP, AIRIM, UBE2N, NMD3, DDX54,
INCENP, TOMM40, NPLOC4, SUPV3L1, TCP1, NUP88, TIMM10, SCFD1, WDR7, KANSL3, RPL27A, VIRMA, DBF4, WDR55, CDCA5, MNAT1, KIN, GMPS, NCAPH2, GAPDH, PRPF4, SMC3, RPL37A, SYMPK, EXOSC2,
HNRNPM, RMP64, ARCN1, SGO1, COPZ1, AHCTF1, GTF2E1, POLR2H, ELP3, EFTUD2, MTOR, GNL2, AP2S1, GRWD1, NOC3L, PLK4, RBBP5, RPL36, ANAPC4, PSMD1, HIRA, FBXO5, UBE2I, EXOSC5, GTPBP4,
ACTR8, NIFK, CAPZB, MED17, GTF2E2, STX5, ABCE1, PPIL4, SUPT16H, MED6, KRR1, INTS4, TTC27, NOP16, TAF5, BMS1, CWC22, SAP18, CENATAC, ELAC2, CDC37, CHMP7, BCL2L1, PAK1IP1, UTP3,
RPS17, KAT8, TRPM7, RPS28, WDHD1, HSPA5, PRMT5, SRP72, BANP, PHB2, MCM4, WARS1, HSPE1, PI4KA, TPX2, NCAPD3, RBM28, PFN1, THOC1, RMI1, TIMM44, MED9, RBMXL1, NAT10, DDX20,
PHB1, GINS4, TAMM41, SART3, TBCB, GEMIN6, ACTR6, SF3B1, IPO13, GBF1, RFC5, TRAPPC11, SNRPB2, SRSF11, TMEM258, RPP14, DNAAF10, ALG14, INTS1, SEC61G, GRPEL1, POLD2, CPSF2, SRRM1, RSL1D1,
WDR3, ZBTB11, NRDE2, PHAX, RPF1, NUF2, LSM3, DMAP1, TRIAP1, HYOU1, SACM1L, PAF1, PSMC2, SLC7A6OS, RTCB, SKA3, EIF3E, TUBB, ARGLU1, HAUS5, BRD4, AFG2B, PAXBP1, DDX51, NCAPG2,
HSPD1, NXF1, CCT5, NCAPD2, BRIX1, RBM48, NOP14, ZC3H8, PDAP1, RPS5, CRKL, PSMD11, METTL14, WDR12, ESS2, PCF11, ANAPC1, WDR46, KRABD5, RPS3, TOPBP1, CPSF3, TINF2, ATP6V1C1, BANF1,
USPL1, SART1, UBA3, EFL1, PPP1R11, SMN2, SRP19, C19orf53, GMPPB, SMG1, TBCD, PSMG3, SMARCB1, TBCC, EIF2B3, MAT2A, TMED2, NLE1, CMTR1, EXOSC3, MED10, PSMC6, EAF1, CCNH, MRTO4,
FOXD4, YJU2B, SMNDC1, PPP1R8, TTC1, NAA20, ZNF207, GTF2A1, RPAP2, ZNF830, NOB1, ILF2, TMA16, PYROXD1, RRP7A, ICE2, SNUPN, URI1, IARS2, TRAIP, AURKA, RAD51, GPS1, RFT1, CHMP5,
TTI1, INTS7, RPS27A, EBNA1BP2, SNF8, RPF2, EIF2B5, PLA2G10, NUP98, PGD, PABPN1, RPP40, SYS1, ZNHIT3, UBR4, SHQ1, SMARCA4, RPS14, MFAP1, POLR1E, HNRNPU, TFIP11, THAP1, POLR3D, HEATR1,
NSA2, GARS1, RBBP4, CNIH4, UPF2, ORC1, AKIRIN2, NOL6, PPAN, CEP192, SRP68, NUP62, PTBP1, CTNNBL1, VMP1, NOC4L, PSMB1, PPIE, CIAPIN1, TUBGCP4, POLR3C, THOC5, MPHOSPH10, MCM6, ELP1,
DARS1, RIOK1, TSEN2, HDAC3, HMGCS1, SF3B6, SMC4, CCT6A, BDP1, NUDC, NFYC, GTF2H1, TTI2, DHX16, UBAP1, RRS1, MRPS21, EIF3M, EIF2B1, MEPCE, LSG1, SLC39A7, ZNF407, RTF2, HNRNPL,
USP7, ELP5, RPS23, PSMG1, SRSF1, EWSR1, ZNHIT6, DDX23, BRF1, DDX18, ATF4, TARDBP, ERCC2, PSMG2, EP400, RPL38, UBE2L3, WDR70, CUL1, RPL26, TUBGCP5, ICE1, RFC4, NDOR1, CSTF1,
DDX24, RAB10, SNRPD3, NPAT, ANAPC5, HSCB, POLR3E, SMG5, EIF4G2, LSM6, TAF2, EPRS1, RPS2, MRPL33, MAD2L1, ELP6, COPS2, MIS12, RTTN, PSMB7, UTP18, NELFA, KIF14, ABCF1, PSMD2,
PPAT, RPP30, TPT1, TADA3, PREB, RBM17, PPP1R2, DNAJA3, METTL3, DDOST, POP1, NHP2, RRN3, GEMIN4, DHFR, SON, WDR73, GTF3C1, DPH3, RPTOR, FAM32A, CENPA, GTF3C6, MVD, VHL,
SOD2, LARS1, CCT8, MMS19, RNPS1, ZC3H18, GGTLC2, SNIP1, MZT1, SRSF10, UTP25, TSPYL5, CDC73, MED19, SUGP1, CCNK, IPO9, VMA12, STX18, GALP, NRBP1, EIF4E, EIF5A, CMPK1, SNAPC4,
JAZF1, CCDC86, VPS51, SETD1A, EIF3F, ACTR10, GTF2H4, PFAS, URM1, GTF2H3, CHMP1A, FARSA, MED18, DSN1, ACO2, TBL3, TMED7, NOL12, TPR, BCAS2, WTAP, TOE1, EIF3H, NUP155, SPDL1,
YEATS4, TSEN54, CENPT, NCAPH, RPL15, PAM16, NOP9, OIP5, RPL23A, EIF2B4, MRPL21, LEMD2, HAUS6, CCAR1, POLR1H, CPSF6, TOMM20, MYBBP1A, GOSR2, RPS3A, GTF2F2, UFD1, LSM5, PPP1R7, INTS15,
BUB1, NDUFAB1, ATR, IFITM2, SPCS2, EIF4G1, PPP1R12A, SKIC8, EMC1, PSMC1, RPN2, INTS13, XRCC5, RPL6, RPLP1, PCBP1, HNRNPH1, DENR, PSMC4, CIAO2B, PPARGC1B, MED24, EEF1A1, SGF29, IFITM3,
UROD, NOC2L, COASY, NUBP1, CINP, VMA22, CSTF3, NUP214, KNL1, PRPF3, VPS13D, BRCA1, DDX27, HGS, EXOC3, FIP1L1, IPO11, CFLAR, PPIL2, RRP1, MCM3, TTF2, CTPS1, AQP7, TARS2,
ZNF559, KCMF1, NUP107, TPI1, NDE1, ATP6V1H, RPE, GNL3, CEP131, U2SURP, NUP160, RAD9A, PGS1, MCMBP, VPS41, DIS3, RNF14, EIF6, EXOSC7, PWP1, GTF2F1, RCL1, RBM42, DCTN2, SPCS3,
GMNN, UFM1, INTS14, TBCA, NRF1, NAA25, ST20-MTHFS, TICAM2, YY1, DDX59, SNRNP48, AFG2A, TAF10, POLR1F, SEM1, ZBTB7A, HMGN2, H2BC11, ALG1, RBBP6, RAC1, AHCYL1, STIL, MED21, ZCRB1,
PGAM1, LENG8, ATRIP, SFSWAP, RPL34, MRGBP, BET1, CENPH, TOP1, UQCRH, DOHH, ZC3H13, CTDNEP1, DCAF4, ASF1B, MED20, SRP9, ZBTB35, TAF8, EEF1G, BRCA2, TXNL4B, RNF4, VRK1, PRPF40A,
TFDP1, CYCS, RAD17, REV3L, KTI12, KAT5, GLE1, LTV1, GAK, NUP153, RRP9, PDCD2, SMC6, MYBL2, NCKAP1, WDR24, HAMP, NOM1, TEX10, MTPAP, CRLS1, NUP35, DHX36, CPAP, NOL8,
ANAPC13, EXOC7, ERCC3, AQR, TTC4, PTPA, DHPS, TERF2, CTR9, HAPSTR1, SLC4A7, RTF1, OR4F4, BOP1, DDX21, RIOK2, TLN1, AHCY, DR1, SP1, FEN1, C9orf78, NDUFS5, PRRC2A, EIF1,
ISG20L2, BCAR1, XRN1, SIN3A, CHMP3, MRPL12, CCNB1, RTEL1, NOP53, PKM, DHX9, CLASRP, RBX1, AGAP6, BRAT1, DNM2, DNAJC8, URB2, CCND1, MED16, CDK4, METAP2, CHCHD1, RGPD6, ATP6V0D1,
MEN1, KANSL1, MARS2, MRPS11, BARD1, H2BC13, YEATS2, SLC39A10, MED28, CABIN1, CHORDC1, NUDT4, RPP38, NUBP2, DDX5, CAB39, MED31, RNF40, SKP1, ANAPC15, ZBTB17, HMGB1, MYO1H, EMC4, RPS21,
RPAP3, FNTB, GEMIN7, NUCLEOLIN, NELFCD, CWC25, UBA52, DCTN3, FMC1-LUC7L2, FPGS, PELO, STXBP3, ANLN, CEBPZ, RPL17-C18orf32, MOG, CCDC12, EXOC4, EIF4B, SMARCE1, UBC, TCOF1, SEC16A, THOC3, CIT,
MEAF6, ARPC4, OR7A17, LSM11, PRKRA, CDK2, MRPS16, PNKP, NUMA1, SURF6, SUPT4H1, ALG1L1P, NOL7, DDX46, SRRT, TIPIN, NSMCE3, HJURP, PSMD12, MRPL45, RPL28, GCN1, HYPK, ZNG1B, LCE1C,
KRTAP4-2, RRP15, MED27, ZNF492, RPS19BP1, ZWINT, RPL30, NSRP1, PNISR, FDPS, ATP6V1D, USP8, ZCCHC9, NOPCHAP1, SPRTN, FNBP4, ATL2, ACLY, SNRNP40, SRCAP, DNMT1, POTEG, ATXN7L3, RSRC2, CDC26,
NELFE, TKT, YAE1, PNPT1, PPIL1, XPO5, CFAP20, PPA1, TGS1, INTS2, ZNF574, SRFBP1, DNTTIP2, RPS7, ORC3, PARS2, NUP54, ATP5MF, GTF2H2C, ANKRD20A2P, CWF19L2, ADAR, PABPC1, TUBGCP6, RBM15,
INS, PNN, CCDC59, POLRMT, RPL7L1, SPATA31A6, LIN52, TAF6L, RARS1, GTF3C4, INTS8, RNF20, MRPS23, PCYT1A, PAICS, UQCRFS1, PHF12, RBM18, SRPRB, UTP11, TPRKB, NFYB, CNOT2, TMX2, CENPC,
NUCB1, THG1L, GTF3C5, NOL11, YAP1, EEF1B2, BRPF1, LSM10, SLC35B1, DCTN4, GFER, FAM86B1, FAM25G, NOLC1, MIOS, KRTAP5-7, CDK11A, PNO1, RANBP2, GTF3C2, DRAP1, LRRC37B, UBA5, EARS2, VPS52,
VPS33A, UTP23, SLC25A3, OSTC, SDAD1, NOS1AP, ATP5F1D, AATF, NSMCE1, PPY, CUL2, MRPS27, VPS18, AAAS, PPP1R15B, RAB6A, OTOP1, HSPE1-MOB4, PSMD8, SHLD1, TADA2B, USP37, SLC35G6, KANSL2, MOCS3,
LENG1, RRP36, ROMO1, MRPL4, ACIN1, TRMT5, CHTF8, ITGB5, SLBP, SPDYE1, WDR33, NUP58, SRSF6, KLC2, ORC5, NBPF3, DDX19B, NPM1, RAB7A, CXXC1, HLA-C, OR1D2, HAUS4, EXOSC9, RCC1L,
HCRTR1, PSD4, WDR83, GPR17, CFDP1, CRAMP1, MED23, GSTT2B, TIMM9, VPS16, TNNT2, TUBA1A, NUDCD3, EXOC5, PYM1, H2BC4, SUMO2, GOLGA6A, DHODH, OR5K2, THAP11, GJA3, ORC4, YPEL5, ZNF254,
USP39, RPL36AL, NAPG, TIMM23, DCTN1, TMED10, CSNK1A1, PRPF18, ATP5F1B, MRPS5, RPL41, INO80, VCPIP1, BTF3, CEP43, TTF1, MRPS10, TMSB10, TBC1D3B, RPSA, LRRC37A3, ITGB7, SLC39A5, NUFIP1, ZC3H4,
POGZ, KRT10, TELO2, PDCD7, GOLGA8K, SDHD, PTCD3, CTU2, MED25, ARPC3, TBCE, RPS27, GAR1, TUBA1C, RFC1, E4F1, TIPRL, UBR5, CNN2, PIK3R4, PTTG1, HSP90B1, COX7C, OST4, KDM2A,
729574, ARGFX, NPIPA1, RARS2, PSME1, EEF2KMT, PDPK1, ELOF1, ACHE, LINC03124, TBL1XR1, CCT7, UFL1, ALYREF, NFRKB, YTHDF2, GSDMA, COG3, HMGCR, TRPV3, SEC63, SETD2, MYH9, PGM3, SUGT1,
MSL1, GRHL2, DDX19A, MRPL49, MRPL54, RBAK-RBAKDN, NOTCH2NLA, MED29, FASTKD5, TAF1B, YBX1, SRPRA, RBM33, VARS2, DIMT1, CRIPT, ZNF335, SMAD6, AK6, WBP1L, ELOC, MRPS22, NKAPD1, NSL1, RCOR1,
GABPA, CEP152, PPRC1, STRAP, GNB1L, ANAPC10, TREML2, H3C13, MTRNR2L1, GOLGA6L1, ABT1, RABIF, TMED8, ELOA3BP, PTPN11, RAD51D, TIMM13, TIMM29, VPS35, CYB5R4, ZNG1C, RINT1, TUBG1, TUBB8, ADAT3,
SAMM50, DHX38, RFK, MRPL27, H2BC14, NBAS, RAD51C, HAUS8, TIMM22, MRPS35, TSC2, SEC61B, ATIC, NASP, COX6C, H2BC6, BNIP1, ARF1, PPP4R2, CPOX, GTF2H2, ABHD11, JUP, NHLRC2, CNOT1,
DAZAP1, TFB2M, CAD, POLR1G, NDUFB4, CYFIP1, SKA1, ZNF468, BTAF1, ING3, IGF1R, ABHD17A, LRPPRC, CRIPTO, MRPL57, TSEN34, UBE2Z, MRPL14, NAA40, ZFP69B, OR4S1, PDE4DIP, SDHC, TOR2A, ILK,
HEATR3, GPHRA, NBEAL1, EPN3, CNOT9, PPM1E, BCLAF1, TERF1, TEDC1, BTBD9, DRICH1, RPL29, CFL1, CYS1, SMC5, MIB1, TP53RK, PRODH, MRPL53, MRPS14, MRPS7, ASCC3, ZNF317, DSCR4, RFFL,
BRD8, CNEP1R1, FMO1, GFM1, PRP4K, ZNF236, NPEPPS, FGF10, FAAP24, OR2T3, MAU2, SDHAF2, PPP2R3C, MAGOH, ZFR, MYADM, PMM2, CLSPN, HEXIM1, JUNB, NSMCE2, MRPS25, POU5F1B, MRPL16, ELP2,
CENPS, SLC7A8, OR1E2, KMT2D, PC, TEN1, DPY30, SSBP3, UTP6, DDX52, RNF168, WDR26, NAF1, TRAF2, COX5A, DICER1, DOT1L, STRN, FRG2C, ZNF74, IPPK, ZNF442, TM2D1, IMPDH2, LCMT1,
ISCA2, DDRGK1, MIMS1, TEFM, RTRAF, WDR59, SLC25A10, EIF5B, CYC1, SIVA1, MRPS26, CDC42, NMT1, MRPS6, ARID3A, GLMN, GTF3C3, MRPL39, NAA35, HSD17B12, CEP85, FERMT2, GART, ERVW-1, ECT2L,
XRCC3, WDR25, ATP5F1E, H3-3A, FAF2, DDX6, FTSJ3, TFAP4, SETDB1, SDHA, MTRNR2L8, DROSHA, STON1-GTF2A1L, GPATCH1, WSCD2, DAP3, BLM, C1D, LAMTOR4, TFAM, YPEL1, CACNB3, SDC1, LSM12, VPS72,
CBX1, COX10, ATP5F1C, MTHFD1, CADM4, HS6ST1, NDC1, RAB11A, NDUFA11, DNAJC19, MRPL43, MRPL15, AGAP5, TAF1A, DPH1, EXOC1, CAMLG, CS, RAC3, DLG5, VEZT, GET3, AARS2, VPS29, MRPS24,
H2AX, OSBP, MRPL18, MRPS18B, TAF13, MRPS12, CPNE7, ANKS6, USE1, EIPR1, WAC, EDC4, HECTD1, MRPL32, CTBP2, MCRS1, PRKRIP1, COX17, TMT1A, FDX2, CCDC144NL, JHY, ATXN10, PALB2, MPHOSPH6,
MEX3A, PPAN-P2RY11, PPIA, POP4, PTMA, HMGA1, ZNF253, REV1, TUBB3, UMPS, PRORP, DIDO1, ZNF692, ZFP90, MXRA7, ETFB, CUL7, BTF3L4, TM2D2, ASH2L, LGALS9B, TADA1, MRPL34, INO80B, FANCM,
COG4, CSDE1, GON4L, STX4, RNF5, ADAT2, VPS53, ZNF816-ZNF321P, POMP, CDK12, PPIAL4D, NUMBL, ZNHIT1, PCNT, DHX35, AAMP, MRPL10, JMJD6, FARS2, LIN9, TRIP6, KDM8, YTHDC1, OGDH, MRPL3,
LAMTOR2, TSFM, MRPL35, CLK2, EIF3L, SARS2, MRPS31, ALX3, POP7, UPF3A, CAND1, ARHGEF7, PIK3CA, TCERG1, SMARCA5, QRSL1, DNAJC9, FECH, SAP130, HOXD13, ZNF629, CHLSN, EXOSC1, H2AC20, MAEA,
CFD, DNAJC11, EGLN2, KLHL11, EMC6, MPPE1, GOLGA6L10, OR11H1, CEP55, CCP110, NF2, NPB, TAF12, CTAGE9, TBC1D29P, RNF8, GOLGA8N, GOLGA6L6, SUCO, PISD, BRD2, CENPL, MRPL2, WBP1, COG2,
ACACA, ARFRP1, ACOT12, INTS10, PPME1, HAUS3, KRTAP10-1, CA5A, TRMT6, GTF2I, POTEC, SIGLEC14, NFYA, BHMT2, SUPT20H, DLG1, OGFR, VPS37C, KRTAP9-4, LST1, FNTA, BAP1, ITPKA, TLK2, FOXL2,
PDCD6IP, NCOA5, XRCC1, DDA1, ATP5PB, KRTAP9-8, SUDS3, FDXR, TMEM130, KRT17, TAF3, LARS2, GOLGA8R, BMPR2, LPA, STXBP1, SOX15, SP2, OR7A10, SSBP1, SLC9B1, CRACD, NAMPT, KMT2A, OR2M3,
KHSRP, ANKRD36, NDUFAF8, PPP1CB, SCD, RUMY2, METAP1, FBLIM1, MRPL38, UBE2C, MST1, RAB14, ZNF511, EIF2S2, UQCRB, COX5B, SMG7, PSAT1, ZSCAN20, ARHGAP9, TOX4, DLST, FXN, CPAMD8, GPAT2,
ZPBP2, OR8A1, TRAPPC2L, IYD, GFPT1, CCDC144A, DRG1, SLC25A1, DPH6, PRCC, PRAMEF6, ELAVL1, RHOQ, C1QTNF4, DPY19L2, SERF2, RAD52, UQCRC2, PGPEP1, ITPK1, ZNF284, SMUG1, CCDC116, MLST8, CUL3,
CHGA, PEF1, TEPSIN, FUBP1, PRAMEF17, HEMK2, RIF1, FAM133B, MRPS34, ZFP57, TACC3, PPHLN1, OR4C6, ZC3H10, CLDND1, ESCO2, KCTD10, SYT15, CWF19L1, PPP2R1A, PCDH1, HARS2, PDCD6, DNM1L

Screen: Cell-essential genes in SW837
To identify gene hits at an FDR < 0.05, ORCS estimated FDRs for the CERES Avana dataset using customized gold-standard positive and negative sets of genes. The custom positive set included genes essential in at least 90% of cell lines in both the CERES Avana dataset (PMID:29083409) and the 10 lines included in Bertomeu et al. (PMID:29038160). The custom negative set included genes essential in zero cell lines from one of the two datasets and in <=10% of the other dataset.
Cells: SW837 (Colonic Cancer Cell Line)
Setup: Timecourse, 21 Days
Phenotype: cell proliferation
